Organism: Homo sapiens
Source: Harmonizome dataset Carcinogenome Chemical Perturbation Carcinogenicity Signatures
Set type: small molecule perturbation
Association: gene-small molecule perturbation associations by differential expression of gene following small molecule perturbation
Measurement: gene expression by L1000 assay

Increased expression (16):
APBB2 NR3C1 KLHL21 PLCB3 SLC25A13 AGR2 BZW2 TIMM17B PKIG TBC1D31 WWC2 ECSIT CAPN1 USP6 MED24 CCDC85B

Decreased expression (15):
- ITGAE (integrin subunit alpha E)
- G3BP1 (G3BP stress granule assembly factor 1)
- TCTA (T cell leukemia translocation altered)
- HEATR1 (HEAT repeat containing 1)
- P2RX5 (purinergic receptor P2X 5)
- NR2F6 (nuclear receptor subfamily 2 group F member 6)
- ANKRD10 (ankyrin repeat domain 10)
- HIF1A (hypoxia inducible factor 1 subunit alpha)
- KDM3A (lysine demethylase 3A)
- SSH1 (slingshot protein phosphatase 1)
- STK25 (serine/threonine kinase 25)
- DECR1 (2,4-dienoyl-CoA reductase 1)
- PTPRK (protein tyrosine phosphatase receptor type K)
- SIN3B (SIN3 transcription regulator family member B)
- HSD17B2 (hydroxysteroid 17-beta dehydrogenase 2)

Gene set: CRCGN015_MCF10A.TP53.M_24H:K14
aspirin 33.1 um perturbation at 24 h in MCF10A.TP53.M (Carcinogenome)
